Set: PLK1 knockdown 96h A549
Species: Homo sapiens
Database: Enrichr library L1000 Kinase and GPCR Perturbations
Set type: genes differentially expressed after knockdown, knockout, mutation or overexpression of the named gene
Resource: https://clue.io/

Up-regulated or higher (300):
MARCHF5, KHNYN, AGFG2, IFNA6, IKZF2, LILRB5, FRYL, MLH3, PPP5C, DHX16, R3HCC1L, DHX58, MOB1A, MPL, MOS, ST8SIA5, SPG7, ID2B, PLA2G2F, DOCK5, OR2B2, ITGA9, TMC7, TEK, TBX1,
TCP11L1, RAD52, TRAF6, C6orf15, PTPN21, NR3C1, ADCY9, PDZD7, IFNA10, AFF3, BTN2A3P, CNTNAP3B, NUP188, LOC100507009, SOCS3, RUNX2, NEUROG3, OR7C1, SLC25A40, GMEB2, ADAM19, ZKSCAN1, BAZ1B, ETV3, AIP,
SOCS1, JPT2, LETM1, KXD1, RET, ALLC, GCNT4, ADAM20, CTIF, TTLL5, AZGP1P1, EEA1, ZCWPW1, NRIP2, CFAP44, EXOC2, KRTAP5-8, HS3ST3B1, ULBP1, TAFAZZIN, KCNJ6, CCZ1, FOXE3, ASCL3, GAK,
CRYBA4, PVR, HES2, LOC730227, LOC157562, INF2, ZNF79, WSCD2, SMG6, GPER1, VWA7, LOC220077, NCOR2, TUBGCP2, SPSB3, TDRKH, ATG4B, RIN3, CHRNA6, MTNR1B, ZSCAN2, ACTR1A, IFT54, WNT11, RAB40A,
PYGL, INPP5K, CFAP74, MBL1P, AVEN, WNT8B, ESRRB, RGS6, QTMAN, EML2, IQSEC3, IFNA21, DKFZP434C153, KRT37, PSG1, PCDHGB6, POLRMT, OR2S2, PRX, CYP2C19, HTR7P1, DRICH1, C2CD2L, TRIO, CCDC82,
PEX6, FETUB, NPHP4, STAM2, RNF6, PGK2, QSER1, CUL9, GNG13, TOP6BL, ZFHX2, DLX6, SLC22A13, PSG3, PAX8, RANBP17, ZIC4, UNC93A, LOC100507164, NEK9, DELEC1, LYPLA2, VPS13D, REEP2, ATXN2,
MAST2, ACKR5, CARD10, DOCK9, ERN1, MUS81, SHANK2, LCOR, CRYBA2, RHOT2, FCN2, WASF3, PKNOX1, SLC9A5, L1CAM, HLCS, NPY2R, ZKSCAN5, PDCD1LG2, FGF1, SLC8A2, OR2H1, KIF25-AS1, GADD45B, MAGIX,
LOC79999, FN3K, S1PR2, CSNK1D, ABCD4, DST, MZF1, OR1F2P, NECAP2, SMURF1, LPAL2, GCGR, SYF2, CHRNB4, C3orf36, TACR1, RBMS2, KIAA1654, CLDN11, HLA-DOA, UPK2, PPP4R2, NCKIPSD, PRAMEF10, TSPAN9,
DNM1, GFRA3, ASIC3, MYO1E, SEPTIN6, KRT75, CGGBP1, SNRNP70, OR2F1, TRAF2, SLC6A2, CCL25, NOX3, RFX3, B9D2, HOXD9, EDA, TBC1D1, NPY4R, ZFTRAF1, TESMIN, GRIN2C, PHF3, MAB21L4, EXTL3,
HSF2BP, HTR7, PCBP3, CPLANE2, GPX5, KCNQ1, SLC12A9, ZBTB17, PRKAG2, VPS53, MIP, THPO, ACVR1B, STX2, ZNF446, PTPRU, PAPOLA, LINC01558, SHBG, SMARCA5, MAU2, EGFR, H3C6, ABCC10, HSPA12A,
FOXP3, ADARB1, PCBD1, WBP4, PDGFB, SLCO2B1, PVT1, KLHL35, TMEM94, CMKLR1, LRRC3, ECE1, C2CD3, UPF1, SYT2, LOC100272228, SEMA3B, CABP5, MC5R, CHD7, NFATC1, NRP2, CACFD1, ZXDB, LOC100130741,
MYL7, OR52A1, POFUT2, FRMD1, LCAT, REXO4, YEATS2, TBC1D22A, FCGR1A, TRHR, ANKRD1, PRPF31, UBC, PPP1R13L, DGKG, SLC12A4, SRRT, TMEM161A, OR7A17, TMSB10, LYPLA2P1, DLG1, ZNF444, PHLDB1, KLHL4

Down-regulated or lower (300):
RPL30 DUX1 ABCC8 UGT2B15 THUMPD1 PIK3R2 TCP10L3 VPS4A SYT5 SHPK HTR4 GIPR VSX1 ABCB11 MARCHF8 CLN3 PTPRS ZNF236 BRF1 MYBPC3 TSR3 ZNF324B CGREF1 COQ7 SPTA1
SLCO5A1 KLF12 RALGAPA1 NENF HTR6 ZNF174 POLQ FAM66D CD101 PELP1 BCAN MTMR8 ZNF362 MRPL19 RNF31 SLC25A23 FASTKD4 NPAT TEX41 RECQL5 TULP1 PUS3 MYNN CDK4 ANXA7
BMP3 RARB SSR2 KCNIP2 BCL7C EIF3F ZFP37 TNN TNFRSF8 GDAP2 SPACA1 CCDC106 ADISSP IRS4 LRRC75B RPLP0 WNT6 RPS10 COX10 GJA1 RPS14 STK11 NOL10 SNX11 KRT81
PARD6A GRIP2 ZNF16 NCAPH2 PLA2G15 DYRK1B NIN ADCYAP1R1 ABHD6 RWDD3 ZNF257 SQSTM1 FOXJ2 CLSPN BMP15 ATAT1 MYDGF PRDM8 EEF1B2 TMCO1 QPCTL FAM174C RPS27A LARGE1 NTN1
HSD17B10 ZSCAN12 GLRA1 GPR135 NUDT4 CCDC15 C16orf95 ZNF821 PPIA LAT2 FKBP8 DDX28 PLPPR2 DNAJC8 LOC100287590 OR1G1 RANBP10 OR6A2 MYO7B PALB2 SNRNP40 SCAND2P SLC19A4P CYP7B1 KAT8
ZBTB7A RPS27 TUBB7P GPR31 TAS2R4 THOC5 ADGRE3 PLA2G3 TTLL12 RAD51 KATNB1 F2RL3 KLRG1 EIF1 CTRL POLR2C DUS2 HAND2 CUL2 KRT3 LEMD3 TCP10L POLR3F GEMIN7 COQ8B
MAZ RPS3A COL19A1 MKRN7P H2BC13 ATP5MC2 LMAN2 ZNF771 ATXN7L1 SPINT3 GAPDH RPS18 MCMBP RPL41 KCNV1 C1QBP TRIM48 DDR1-DT DDO NAGLU APC ANAPC13 ALOXE3 FXYD7 EXOC6B
GP6 CERNA1 OPRPN UBAP2L DGKE TOLLIP RPS15A LY6G5C SUMO2 NUP54 ERAL1 LIN7B SLC45A2 SLC12A5 PIK3C2G ZNF234 ATAD5 TMEM183A NPFFR1 HCRTR2 HERC3 ZBTB7C TRPM1 SDAD1 TFAP4
THNSL1 MIR9-1HG TAAR3P AMBN SGCD FUT5 ASIC4 IAPP OR7A5 IFNW1 SNHG20 C13ORF41 ZNF384 NCR1 MRPS12 KDM4D HDGF MIA2 XYLB PSMD1 ABHD8 RPL23A GUCA1B LSM5 NR2F6
UMPS TPT1 RPS23 PUS7L MTNR1A SNTB2 PISD TPT1P8 PHC3 PRKAA2 GRIK5 BMP8B NECTIN1 DNTTIP2 PACC1 ABCC9 FUT7 RPL9 TXN2 LMAN2L CRYGB TOP3A ACSL6 GRM1 LCMT1
IRX4 RPS4X GCFC2 CS SBNO1 CABP1 ZNF764 CIITA ATXN2L GAGE1 MMP16 NUDT7 DPH5 CNGB1 RPS29 COA7 BRD7P3 CELA2A TIGD6 SLITRK2 NSUN7 RPL39 ZNF143 MIF MADCAM1
RPLP1 GPR45 CLUHP3 ZNF688 GAN ALOX12B SRCAP METTL9 VAC14 ZNF639 SGF29 BCO1 ATG3 NOP14-AS1 VPS41 CLCN5 DLGAP2 MYEF2 AGAP2 KLHL22 CCDC144A TIMM8A IL3 NRG2 POU3F4
